# MAPK4K4

Organism: Homo sapiens
Source: Enrichr library LINCS L1000 CRISPR KO Consensus Sigs
Set type: genes differentially expressed after knockdown, knockout, mutation or overexpression of the named gene
Resource: https://maayanlab.cloud/sigcom-lincs/#/Download

Up-regulated or higher (245):
A2M, ABCC1, ACSL3, ACTA2, ADH1B, AGTR1, AKR1C1, AKR1C2, AKR1C3, ALDH3A1, AMIGO2, ANGPT1, ANXA1, ANXA3, APOD, AQP3, AREG, ARID4B, ASAP2, ASNS, ATP11B, ATP6AP1, AVPI1, BAG3, BAZ1A,
BCL2L1, C1S, CACNA2D2, CAV1, CAV2, CCL19, CD36, CD52, CEACAM5, CEACAM6, CEMIP, CETN2, CHAC1, CHGB, CHI3L1, CHIC2, CHMP4A, CKS2, CLCA2, CLIC3, CLIC5, COG7, CST1, CST4, CSTA,
CTSE, CUX1, CXCL1, CXCL13, CXCL9, CYCS, DCN, DHCR24, DKK3, DLC1, DLD, DLG5, DNAJC12, DPYSL2, DSG3, DSTN, DUT, DYNLL1, EIF1B, EIF5, ENPP2, EPHA2, ERBB2, ERG28, F5,
FABP4, FABP5, FBLN5, FIS1, FKBP9, FLRT3, FN1, FRMD4B, FXYD3, G3BP1, G6PD, GAS1, GEM, GGH, GNAI1, GNAS, GPNMB, GPR87, GPRC5A, GPX1, GRK5, HACD1, HGF, HGSNAT, HIGD1A,
HIRA, HPGD, HRAS, HSD17B11, HSD17B6, HSP90AA1, HSPH1, ID1, IER5, IFI27, IGFBP2, IL13RA2, INPP5F, INTS6, IP6K2, IRS2, ISG20, ITFG1, ITGB4, KDM5D, KIF11, KLF5, KLK6, KPNA2, KRT14,
KRT15, KRT16, KRT17, KRT23, KRT5, KRT6A, KRT6B, KRT7, KRT81, LAMA3, LMCD1, LUM, MAGEA3, MAGEA6, MAP7, MICALL1, MME, MMP12, MMP7, MMP9, MPHOSPH8, MREG, MRPS2, MSLN, MSMB,
MSMO1, MTHFD2, MXRA7, MYRF, NCOA6, NDUFB1, NEBL, NEDD9, NNMT, NOP56, NPIPB3, NPTX2, NR4A3, NSDHL, NTS, NUSAP1, OPN3, OXTR, PALLD, PBX1, PCLAF, PCNA, PERP, PHACTR2, PLEKHM1,
PLXNA1, POLR2L, POPDC3, PPA1, PRKRIP1, PRNP, PSMA2, PTGES, PUS7, RAB22A, RAPGEF2, RBM34, RFTN1, RGCC, RND3, RNF6, RNH1, RPS27L, RPS4Y1, RRAS2, RRM2, S100A14, S100P, SAC3D1, SCD,
SEMA3C, SERPINB5, SFTPD, SLC38A2, SLC5A6, SLC6A14, SLC6A15, SLPI, SMPX, SNAI2, SORBS2, SQLE, SSR4, STOM, TAGLN, TAX1BP3, TBX2, TCIM, TENT5C, TGFBR2, TGM2, TIGAR, TIMP1, TIMP3, TKTL1,
TLE4, TM6SF1, TMEM41B, TNFRSF21, TOB1, TRAF3, TRAPPC3, TRIM16, TRIM29, TRMT112, TYMS, UAP1, UBE2S, UPF3A, WDR26, WIF1, ZBED2, ZMYM2, ZNF185, ZNF652

Down-regulated or lower (247):
ABCG2, ABHD11, ACKR3, ACLY, ACO1, ACO2, ACOX2, ACSM3, ADAMTS1, ADGRL2, ADRB2, AGPAT2, AGPAT5, AGT, AK4, AKR7A2, AKR7A3, ALDH1L1, ALDH6A1, ANGPTL4, ANPEP, APBB2, APOA1, APOM, ARHGAP32,
ASL, ASPH, ATP6V0E2, BANK1, BSG, BST2, CAPZB, CASP1, CBS, CCKBR, CCN3, CD164, CD34, CD93, CDC20, CDC42, CDH3, CDK19, CEP70, CFP, CHMP6, CHP2, CIB1, CISH, CLDN3,
CLIP2, COL18A1, COXFA4L2, CPQ, CPVL, CRYL1, CSGALNACT1, CST6, CSTB, CX3CR1, DACT1, DCT, DCXR, DDAH1, DDX21, DDX60, DEFB1, DHRS3, DIRAS3, DNAJA3, DPP4, E2F2, EHD4, EIF5A, ELOVL2,
EMX2, EPHX1, EPHX2, ESR1, ETS2, EZR, F13A1, FCGBP, FGL2, FLNB, FXYD2, GATM, GLDC, GPRC5B, GRAMD1C, GRB14, GREM1, HERC5, HEY2, HLA-DMB, HLA-DPB1, HLA-DQB1, HMGCL, HNMT, HOXB6,
HS3ST1, IDH2, IFI35, IFI44L, IFIT1, IFITM2, IGFBP1, IL17RB, INSIG2, IQGAP2, ISG15, JAG2, KCNJ2, KCNK12, KHK, KLF6, KMO, LAMP5, LAPTM4B, LAT2, LCN2, LGALS1, LILRB2, LOX, LRIG1,
LRRC17, MAPK10, MATN2, MBP, MDK, MFAP2, MFAP3L, MGLL, MPP1, MSRA, MTMR11, MX1, NBL1, NDRG1, NHERF1, NID2, NME5, NMI, NQO1, NR1H2, NREP, NRGN, NT5E, OAT, OPHN1,
P2RX4, P4HA1, P4HB, PAIP2B, PBLD, PCCB, PDE1A, PDE9A, PDGFRL, PDZK1, PDZK1IP1, PEBP1, PECR, PEG3, PFKL, PFKP, PFN2, PIP4K2A, PLAAT1, PLAAT4, PLOD1, PLOD2, PNMA2, POFUT2, PPP1R3C,
PRDX2, PRKCSH, PTTG1IP, PUF60, PWP2, QPRT, QSOX1, RAB17, RBM47, RCAN2, REG1B, REG3A, RFC2, RHOBTB3, RHOC, RNASE1, RNF144A, S100A12, SC5D, SCG5, SEC61A1, SEC63, SELENOP, SERPINB2, SERPINH1,
SFRP4, SLC25A10, SLC25A37, SLC27A2, SLC35A3, SLC3A1, SLC43A3, SLC46A3, SLC4A4, SMARCA1, SND1, SNRNP25, SOAT1, SORL1, SPAG4, SPATS2L, SPIN1, SRPX2, SSR2, STT3A, STUB1, SUMO3, SYNGR2, TBC1D9B, TFPI2,
THSD7A, TIAM1, TLR4, TM7SF2, TMEM45A, TNFSF10, TNFSF4, TNPO3, TSKU, TSPYL5, TTC3, TUBA4A, TWIST1, TXNIP, TYRP1, UCHL1, VAT1, WASHC4, WDR1, WDR45B, XAF1, YME1L1
